# BRD-K99338550

Organism: Homo sapiens
Source: Harmonizome dataset LINCS L1000 CMAP Chemical Perturbation Consensus Signatures
Set type: small molecule perturbation
Association: gene-small molecule associations by differential expression of gene following small molecule perturbation
Measurement: gene expression by L1000 assay

Increased expression (45):
DFFB, UBIAD1, METTL13, TBP, PAICS, SIRPG, CYSLTR1, SLFN12, NLRP1, LRAT, WFS1, RRAD, ZNF208, SPATA31F2P, ELP3, DUSP22, TUBA4A, HSPA1L, HERC4, IFNA2, ZNF345, FST, HOXA1, CCR6, MEX3D,
BANK1, SPATA6L, BABAM1, SLCO3A1, AGMAT, SLC43A3, PPAT, SRD5A3, PLSCR1, PIK3CD, ZNF440, WDR82, GJC1, TSEN2, SYCE1L, MAP1S, PGBD5, DAXX, SIN3B, HSD17B8

Decreased expression (39):
HS2ST1 PAFAH1B3 RHBG SLC2A6 QPCT TSHB SLC39A1 PMM2 ASTN1 ALDH1A1 MTMR11 TMPRSS11E PDE4D PPT1 SLC23A2 SRC CIB2 PLCB1 CCKAR DTNA SLC66A3 TMPRSS11D OR3A3 GPR31 CRYGC
COBLL1 RGS7 CSH1 HACD3 USP8 ME1 LHX3 MYOT CDK3 ZHX3 VWA7 CUX1 KHSRP CSHL1
